Gene list: PAFAH2
Species: Homo sapiens
Database: Harmonizome dataset CM4AI KOLF21J CRISPRi Gene Perturbation Atlas
Description: platelet-activating factor acetylhydrolase 2, 40kDa. This gene encodes platelet-activating factor acetylhydrolase isoform 2, a single-subunit intracellular enzyme that catalyzes the removal of the acetyl group at the SN-2 position of platelet-activating factor (identified as 1-O-alkyl-2-acetyl-sn-glyceryl-3-phosphorylcholine). However, this lipase exhibits a broader substrate specificity than simply platelet activating factor. Two other isoforms of intracellular platelet-activating factor acetylhydrolase exist, and both are multi-subunit enzymes. Additionally, there is a single-subunit serum isoform of this enzyme. [provided by RefSeq, Jul 2008] (NCBI Entrez Gene Database, 5051)
Set type: gene perturbation
Association: gene-gene perturbation associations by differential expression of gene A following perturbation of gene B
Measurement: gene expression by RNA-seq

Increased expression (199):
GSTM2, BHLHE40, NOTUM, HCST, ZSCAN22, GLRA3, KCNE4, C16orf86, SYCE3, NPIPA7, ABCG4, NCKAP1L, GJB3, UCP1, DSG3, PDE7B, CEP295NL, GABRA2, MYOM2, LYZL6, TRPV5, LRRC63, NT5E, CYP4B1, SNAI2,
TPH1, MEIG1, NFE2, NLRP6, KIF12, TCN1, KCNK15, PRSS21, DGKK, BMP5, GALR2, GALR3, OIT3, TNFSF4, CHRNA10, PMCH, RAMP1, TLDC2, MMP12, SH2D7, REELD1, MYH7, SPRR2F, C9orf43, TMPRSS4,
DOK2, TSPAN1, UGT2B7, CD70, C15orf62, MYH4, YIPF7, C17orf113, H3-7, HOATZ, CFAP299, GPRASP3, PMIS2, LOC112694756, SPATS1, OTOF, CCDC42, CDKN2A, SLC6A3, SCG2, OR52H1, STRIT1, ANKRD22, AKR1C2, FGL2,
HGD, NOD2, RNF17, FOXL2, CREB3L3, CATSPER1, LDHAL6A, IRF4, TMIE, TFPI, PCDHB12, PTPRQ, DDX43, RASSF10, A1CF, OPRK1, CPA2, PSKH2, CYS1, CER1, THBD, KLK5, LY96, TG, SLC47A2,
PLET1, SCT, GP5, UBQLNL, KLHL1, BTNL8, CXCR4, CTAGE4, CPSF4L, TIGD3, SMIM17, MYL10, RIN1, HLA-G, GPR149, PLA2G2C, PPP1R27, NPY2R, GOLGA8H, OR52N2, ABLIM3, NOTCH4, NMBR, TP63, GPR62,
ZIM2, INCA1, LYPD3, LYPD5, CLEC1A, NKX6-1, THTPA, CCNO, EPX, TECRL, AZIN2, FAM47C, CARNS1, DMTN, CSPG4, SPRN, FCN3, ROM1, POTEF, SLC34A1, AGBL1, C10orf90, SYTL4, TRPM2, LCP2,
CYP2J2, RNF222, PXT1, OR8H1, CABP7, APOD, PRF1, GRIN1, OXGR1, DACT3, ECE2, ATP6V0A4, MORC1, TBPL2, CRIPTO, MIX23, UGGT2, ZNF646, UNC13A, VWA1, BDH2, ITPRID1, YJU2, NUDCD3, HNMT,
TCEAL8, TSPAN16, C6orf52, PIWIL3, MRPL41, PHACTR2, PAWR, MRPS16, APOO, SGPL1, LYPLAL1, SCRIB, METTL18, SF3A2, FBXO2, HNRNPC, FBXO32, RLN2, SLC2A1, SLTM, PLEKHA8, SLC6A6, UBL4A, ADIPOR1

Decreased expression (114):
GTF2H1, GTF2IRD2B, SMAD6, SPTBN4, ELAC1, MRPS24, SBK2, FER1L5, PRSS27, LRTM1, PRR15, FAM156A, TNKS2, CMKLR2, ADPRHL1, GARIN2, TMEM114, STARD8, BRICD5, ZNRF2, ADAR, BNIP3, SIRT2, ELFN1, TCF24,
TWIST2, RHCE, RGL4, THRSP, SFTPD, SLC23A3, MROH6, BRINP3, NEU4, GJB5, SLC67A1, MON1A, FAM186A, PRB2, ZMAT2, FAM86B2, INHBC, SLC46A2, CCDC68, VSTM2A, NSG2, CRIP1, GREM2, BOLL, KPNA7,
IL17C, SGMS2, NIM1K, DRD3, CYP26A1, GARNL3, B3GNT3, RELN, LGR5, CCDC78, MAPK15, ATL1, KCTD12, DGLUCY, ARHGEF3, NYNRIN, E2F2, IL13RA1, PRX, IRF7, SLC66A3, SCARA3, SEC14L5, APCDD1, C1QTNF6,
FOSL2, GRID1, QRFPR, TMED3, ACAD9, MIPEP, SORBS3, MAIP1, CEBPZ, HASPIN, CPAMD8, KIF4A, ERCC6L, EXOG, GPR180, TJP1, ZNG1F, GAS2L3, CPEB2, ADGRF3, PTGR3, CTDSPL2, TPRN, MORC2, MDH1B,
RANBP1, ADAT2, SUCLG1, MKX, FRS3, CIDEB, GLIS1, SHISA6, ZBTB10, NREP, SLC44A3, TNRC6B, SLC29A3, TSPAN6
